Silenced gene: MANF
Species: Homo sapiens
Database: CM4AI KOLF21J CRISPRi Gene Perturbation Atlas, Harmonizome

Up-regulated genes (204):
ACY3 ADGRF4 AHI1 AJM1 AMHR2 ANKRD1 APBB1IP APOBEC3A ARHGEF35 ASAH2 ASB17 ASPDH ATF4 ATP5MGL B3GNT9 BMP3 BSX BZW2 C1QL2 C1QTNF9 C5orf58 C7 CALML4 CANX CARNS1
CASP8AP2 CATSPERZ CCDC187 CCR3 CD8A CDH10 CDIPT CELF6 CETP CFAP157 CFAP61 CLPS CMTM2 CNRIP1 CPED1 CXCL13 CXCR6 DAB2IP DAPL1 DGKB DMP1 DUXA ENTPD3 EP400 ERFE
ERMAP FAM131C FAM153A FAM180B FAM228A FGF17 FHIT FNDC1 FOXG1 FRMD6 GABRD GALNTL5 GALR2 GATA3 GLOD5 GMNC GOLGA6C GOLGA7B GPR135 GPR22 GPR52 GRXCR1 GUCA2B GUCY1A1 HAO2
HHIPL2 HMX3 HSP90B1 HSPB9 HUNK IDI2 IFIT2 IGF2BP3 IGIP IL26 IL9R IMP4 ITPRID1 KCND1 KCNJ4 KCNN3 KCNV1 KIAA1958 KIF3C KLHL26 LGALS2 LILRB5 LINGO2 LOC107986837 LOC124902436
LRRC19 LRRC74B LRRN4CL MIXL1 MS4A6E MST1 MSX1 MYH13 MYO1A MYPN MZB1 N4BP2 NALF1 NANOS3 NDUFA3 NHERF4 NHP2 NKX6-1 NMUR1 NOXO1 NPIPA7 NT5C1A NXPH3 OR10A2 OR2A1
OR4N2 OR51M1 OR52P1 OR6B1 P2RX2 PALB2 PARP3 PCDHA5 PCDHGA5 PDIA2 PDIA6 PDILT PEAK1 PGBDF PLVAP POSTN POTEJ PPDPFL PPFIA1 PPP1R27 PRICKLE4 PRMT3 PRRX1 PSAT1 PSORS1C1
PTPN22 PTPRC PTRH2 RAB28 RAB40AL RAB8A REX1BD RFNG RFPL3 RPTOR RSPO3 SCRT1 SDR9C7 SDSL SERPINE3 SERTM1 SHOX2 SLC1A2 SLC24A3 SLC31A2 SLCO2B1 SLX1A SMG6 SMPD1 SOCS2
SP140 SPMAP2L SPRR2F STRIT1 SUDS3 SWT1 TAPT1 TEX13B TGM3 TMEM229A TMEM72 TRPC6 TRPC7 TRPM7 TSGA13 TTC16 TTC22 TUBB6 UGT1A10 UGT2B4 UNC13C USP31 VTN WNT11 XCR1
ZEB1 ZNF257 ZNF436 ZNF789
